# CPC019 MCF7 24H-BRD-K45232279-10.0

Organism: Homo sapiens
Source: Enrichr library LINCS L1000 Chem Pert
Set type: genes differentially expressed after treatment with a drug or compound
Resource: https://clue.io/

Up-regulated or higher (26):
- LSM14A (LSM14A mRNA processing body assembly factor)
- ADCYAP1 (adenylate cyclase activating polypeptide 1)
- BIRC5 (baculoviral IAP repeat containing 5)
- ART3 (ADP-ribosyltransferase 3 (inactive))
- ABCA6 (ATP binding cassette subfamily A member 6)
- ABCA5 (ATP binding cassette subfamily A member 5)
- CR2 (complement C3d receptor 2)
- CNOT6 (CCR4-NOT transcription complex subunit 6)
- L1CAM (L1 cell adhesion molecule)
- CIZ1 (CDKN1A interacting zinc finger protein 1)
- HNRNPL (heterogeneous nuclear ribonucleoprotein L)
- WFDC8 (WAP four-disulfide core domain 8)
- ITGA2B (integrin subunit alpha 2b)
- PRKG1 (protein kinase cGMP-dependent 1)
- PUS7L (pseudouridine synthase 7 like)
- MYOZ1 (myozenin 1)
- PREPL (prolyl endopeptidase like)
- IMPG1 (interphotoreceptor matrix proteoglycan 1)
- LOC440434
- HUNK (hormonally up-regulated Neu-associated kinase)
- HTR3A (5-hydroxytryptamine receptor 3A)
- DVL2 (dishevelled segment polarity protein 2)
- GFAP (glial fibrillary acidic protein)
- ACTL7A (actin like 7A)
- CFH (complement factor H)
- ASAP2 (ArfGAP with SH3 domain, ankyrin repeat and PH domain 2)

Down-regulated or lower (27):
- DUSP3 (dual specificity phosphatase 3)
- ATF7IP (activating transcription factor 7 interacting protein)
- GNG13 (G protein subunit gamma 13)
- ANO10 (anoctamin 10)
- HMBS (hydroxymethylbilane synthase)
- ABO (ABO, alpha 1-3-N-acetylgalactosaminyltransferase and alpha 1-3-galactosyltransferase)
- CST8 (cystatin 8)
- ARRB2 (arrestin beta 2)
- CASP2 (caspase 2)
- EN1 (engrailed homeobox 1)
- COPS7B (COP9 signalosome subunit 7B)
- CDC40 (cell division cycle 40)
- NSUN6 (NOP2/Sun RNA methyltransferase 6)
- ARHGAP33 (Rho GTPase activating protein 33)
- FBXW10B (F-box and WD repeat domain containing 10B)
- OXA1L (OXA1L mitochondrial inner membrane insertase)
- GABRR2 (gamma-aminobutyric acid type A receptor subunit rho2)
- ESR1 (estrogen receptor 1)
- MIF (macrophage migration inhibitory factor)
- ARHGAP35 (Rho GTPase activating protein 35)
- GBE1 (1,4-alpha-glucan branching enzyme 1)
- LSR (lipolysis stimulated lipoprotein receptor)
- ARHGEF18 (Rho/Rac guanine nucleotide exchange factor 18)
- COPS8 (COP9 signalosome subunit 8)
- GABRB3 (gamma-aminobutyric acid type A receptor subunit beta3)
- GRM2 (glutamate metabotropic receptor 2)
- RAI14 (retinoic acid induced 14)
